Set: lincomycin-7411
Species: Homo sapiens
Database: Harmonizome dataset CMAP Signatures of Differentially Expressed Genes for Small Molecules
Set type: small molecule perturbation
Association: gene-small molecule associations by differential expression of gene following small molecule perturbation
Measurement: gene expression by microarray

Increased expression (100):
- EPHB2 (EPH receptor B2)
- ENTPD1 (ectonucleoside triphosphate diphosphohydrolase 1)
- SLC22A14 (solute carrier family 22 member 14)
- STK17B (serine/threonine kinase 17b)
- PTPN2 (protein tyrosine phosphatase non-receptor type 2)
- AP1S2 (adaptor related protein complex 1 subunit sigma 2)
- MYL4 (myosin light chain 4)
- C19orf73 (chromosome 19 open reading frame 73)
- HNRNPA3P1 (heterogeneous nuclear ribonucleoprotein A3 pseudogene 1)
- TTLL5 (tubulin tyrosine ligase like 5)
- KREMEN2 (kringle containing transmembrane protein 2)
- NECTIN3 (nectin cell adhesion molecule 3)
- MR1 (major histocompatibility complex, class I-related)
- ARVCF (ARVCF delta catenin family member)
- IRS2 (insulin receptor substrate 2)
- CD82 (CD82 molecule)
- TBX19 (T-box transcription factor 19)
- GDPD5 (glycerophosphodiester phosphodiesterase domain containing 5)
- GAMT (guanidinoacetate N-methyltransferase)
- RIPOR1 (RHO family interacting cell polarization regulator 1)
- MIA2 (MIA SH3 domain ER export factor 2)
- ARIH2 (ariadne RBR E3 ubiquitin protein ligase 2)
- H2AC14 (H2A clustered histone 14)
- NPFFR1 (neuropeptide FF receptor 1)
- ZNF202 (zinc finger protein 202)
- HFE (homeostatic iron regulator)
- KDM5A (lysine demethylase 5A)
- B3GALT4 (beta-1,3-galactosyltransferase 4)
- MYL10 (myosin light chain 10)
- DDX11 (DEAD/H-box helicase 11)
- LAMB3 (laminin subunit beta 3)
- XK (X-linked Kx blood group antigen, Kell and VPS13A binding protein)
- KCNMB3 (potassium calcium-activated channel subfamily M regulatory beta subunit 3)
- BCORL1 (BCL6 corepressor like 1)
- DDX17 (DEAD-box helicase 17)
- APOBEC3G (apolipoprotein B mRNA editing enzyme catalytic subunit 3G)
- SLC7A11 (solute carrier family 7 member 11)
- TXNRD2 (thioredoxin reductase 2)
- LYL1 (LYL1 basic helix-loop-helix family member)
- MERTK (MER proto-oncogene, tyrosine kinase)
- MAN1C1 (mannosidase alpha class 1C member 1)
- PRDX2 (peroxiredoxin 2)
- NCAPH2 (non-SMC condensin II complex subunit H2)
- ZNF639 (zinc finger protein 639)
- EFNB3 (ephrin B3)
- LIMK1 (LIM domain kinase 1)
- ORAI2 (ORAI calcium release-activated calcium modulator 2)
- NADK (NAD kinase)
- COL5A1 (collagen type V alpha 1 chain)
- BTRC (beta-transducin repeat containing E3 ubiquitin protein ligase)
- LINC00339 (long independently transcribed non-coding RNA 339)
- SBF1 (SET binding factor 1)
- PKD1 (polycystin 1, transient receptor potential channel interacting)
- FGFR1 (fibroblast growth factor receptor 1)
- CHPF2 (chondroitin polymerizing factor 2)
- ADAP1 (ArfGAP with dual PH domains 1)
- IPO9 (importin 9)
- CD79B (CD79b molecule)
- PACS1 (phosphofurin acidic cluster sorting protein 1)
- PLAGL1 (PLAG1 like zinc finger 1)
- THBD (thrombomodulin)
- TTC9 (tetratricopeptide repeat domain 9)
- FCGR2C (Fc gamma receptor IIc (gene/pseudogene))
- AVPR1A (arginine vasopressin receptor 1A)
- RAB3IL1 (RAB3A interacting protein like 1)
- LMNA (lamin A/C)
- MC1R (melanocortin 1 receptor)
- GNG7 (G protein subunit gamma 7)
- IL4R (interleukin 4 receptor)
- FLT4 (fms related receptor tyrosine kinase 4)
- IRF6 (interferon regulatory factor 6)
- CDC25A (cell division cycle 25A)
- DNAJB2 (DnaJ heat shock protein family (Hsp40) member B2)
- ZNF609 (zinc finger protein 609)
- TRIP11 (thyroid hormone receptor interactor 11)
- PAQR6 (progestin and adipoQ receptor family member 6)
- HLA-DMA (major histocompatibility complex, class II, DM alpha)
- PLIN2 (perilipin 2)
- ARHGAP44 (Rho GTPase activating protein 44)
- ID4 (inhibitor of DNA binding 4)
- TOP6BL (TOP6B like initiator of meiotic double strand breaks)
- GAP43 (growth associated protein 43)
- B3GNT3 (UDP-GlcNAc:betaGal beta-1,3-N-acetylglucosaminyltransferase 3)
- GSTCD (glutathione S-transferase C-terminal domain containing)
- PORCN (porcupine O-acyltransferase)
- COPS8 (COP9 signalosome subunit 8)
- CCDC93 (CCC complex scaffolding subunit CCDC93)
- RPL13P5 (ribosomal protein L13 pseudogene 5)
- ANKRD26 (ankyrin repeat domain 26)
- MBOAT7 (membrane bound acylglycerophosphatidylinositol O-acyltransferase MBOAT7)
- SYNGR1 (synaptogyrin 1)
- ZC3H13 (zinc finger CCCH-type containing 13)
- CLCN2 (chloride voltage-gated channel 2)
- STAT2 (signal transducer and activator of transcription 2)
- RNFT2 (ring finger protein, transmembrane 2)
- EXO5 (exonuclease 5)
- TUBG2 (tubulin gamma 2)
- CDK5R1 (cyclin dependent kinase 5 regulatory subunit 1)
- MMP14 (matrix metallopeptidase 14)
- GUCY1B2 (guanylate cyclase 1 soluble subunit beta 2 (pseudogene))

Decreased expression (95):
- PARD6A (par-6 family cell polarity regulator alpha)
- CCDC9 (coiled-coil domain containing 9)
- RCOR3 (REST corepressor 3)
- RNF123 (ring finger protein 123)
- NAGPA (N-acetylglucosamine-1-phosphodiester alpha-N-acetylglucosaminidase)
- SLC25A20 (solute carrier family 25 member 20)
- ZNF365 (zinc finger protein 365)
- ZNF180 (zinc finger protein 180)
- H2BC6 (H2B clustered histone 6)
- TBC1D17 (TBC1 domain family member 17)
- LHFPL2 (LHFPL tetraspan subfamily member 2)
- ACTR8 (actin related protein 8)
- NDRG4 (NDRG family member 4)
- PECR (peroxisomal trans-2-enoyl-CoA reductase)
- ANXA1 (annexin A1)
- IRF7 (interferon regulatory factor 7)
- PEX26 (peroxisomal biogenesis factor 26)
- TINF2 (TERF1 interacting nuclear factor 2)
- PRR3 (proline rich 3)
- SMA4
- PCDHB3 (protocadherin beta 3)
- OLFML3 (olfactomedin like 3)
- ZBED8 (zinc finger BED-type containing 8)
- SMPDL3B (sphingomyelin phosphodiesterase acid like 3B)
- BTBD2 (BTB domain containing 2)
- RP2 (RP2 activator of ARL3 GTPase)
- RAB23 (RAB23, member RAS oncogene family)
- ATP8B2 (ATPase phospholipid transporting 8B2)
- CISH (cytokine inducible SH2 containing protein)
- VPS39 (VPS39 subunit of HOPS complex)
- TMEM209 (transmembrane protein 209)
- PLCXD1 (phosphatidylinositol specific phospholipase C X domain containing 1)
- CRYZL1 (crystallin zeta like 1)
- IRF9 (interferon regulatory factor 9)
- PRMT7 (protein arginine methyltransferase 7)
- GAB2 (GRB2 associated binding protein 2)
- SH2B3 (SH2B adaptor protein 3)
- ERO1A (endoplasmic reticulum oxidoreductase 1 alpha)
- COL4A5 (collagen type IV alpha 5 chain)
- ARHGEF1 (Rho guanine nucleotide exchange factor 1)
- PLEKHM2 (pleckstrin homology and RUN domain containing M2)
- CBX8 (chromobox 8)
- SPSB1 (splA/ryanodine receptor domain and SOCS box containing 1)
- DNAL4 (dynein axonemal light chain 4)
- POLR3D (RNA polymerase III subunit D)
- IPO8 (importin 8)
- DGCR11 (DiGeorge syndrome critical region gene 11)
- KRT13 (keratin 13)
- FAN1 (FANCD2 and FANCI associated nuclease 1)
- SLC37A1 (solute carrier family 37 member 1)
- SGK1 (serum/glucocorticoid regulated kinase 1)
- MTARC1 (mitochondrial amidoxime reducing component 1)
- TUBGCP5 (tubulin gamma complex component 5)
- BEX4 (brain expressed X-linked 4)
- CEBPA (CCAAT enhancer binding protein alpha)
- LHPP (phospholysine phosphohistidine inorganic pyrophosphate phosphatase)
- EDC3 (enhancer of mRNA decapping 3)
- TET3 (tet methylcytosine dioxygenase 3)
- PANX1 (pannexin 1)
- COBL (cordon-bleu WH2 repeat protein)
- ZNF8 (zinc finger protein 8)
- SCUBE2 (signal peptide, CUB domain and EGF like domain containing 2)
- TWF2 (twinfilin actin binding protein 2)
- VAV1 (vav guanine nucleotide exchange factor 1)
- REPS2 (RALBP1 associated Eps domain containing 2)
- SH2D4A (SH2 domain containing 4A)
- MYO1E (myosin IE)
- CGREF1 (cell growth regulator with EF-hand domain 1)
- SLC25A23 (solute carrier family 25 member 23)
- NR1H3 (nuclear receptor subfamily 1 group H member 3)
- VPS33A (VPS33A core subunit of CORVET and HOPS complexes)
- URGCP (upregulator of cell proliferation)
- FBXO46 (F-box protein 46)
- TUBA3C (tubulin alpha 3c)
- HOXC11 (homeobox C11)
- LRRC49 (leucine rich repeat containing 49)
- CIRSR (corepressor of RBPJ and splicing regulator)
- RFNG (RFNG O-fucosylpeptide 3-beta-N-acetylglucosaminyltransferase)
- TFF3 (trefoil factor 3)
- FOXC1 (forkhead box C1)
- FUT1 (fucosyltransferase 1 (H blood group))
- USP5 (ubiquitin specific peptidase 5)
- ANKRD28 (ankyrin repeat domain 28)
- PODXL (podocalyxin like)
- MAN2B2 (mannosidase alpha class 2B member 2)
- DYRK4 (dual specificity tyrosine phosphorylation regulated kinase 4)
- OGFRL1 (opioid growth factor receptor like 1)
- MYO9A (myosin IXA)
- UGGT2 (UDP-glucose glycoprotein glucosyltransferase 2)
- PGPEP1 (pyroglutamyl-peptidase I)
- AKR1C3 (aldo-keto reductase family 1 member C3)
- DDX31 (DEAD-box helicase 31)
- CINP (cyclin dependent kinase 2 interacting protein)
- PRICKLE3 (prickle planar cell polarity protein 3)
- TPST1 (tyrosylprotein sulfotransferase 1)
